Set: Rfx2 Testes Knockout GSE68283
Species: Mus musculus
Database: Enrichr library RNA-Seq Disease Gene and Drug Signatures from GEO
Study: GSE68283
Set type: genes differentially expressed between conditions of a GEO RNA-seq study
Resource: http://www.ncbi.nlm.nih.gov/geo/

Up-regulated or higher (497):
Gm14226, Zfp451, Pde4dip, Phospho2, Isg20, Pdilt, Iqcf3, Tulp2, Dnm2, Spata1, Mok, Mmel1, Pcbp2, Ank2, Eef1a1, Crls1, Brdt, Cylc2, Cct4, Acin1, Dgat2, mt-Co3, Cdyl, Actr10, Rpl4,
Drc11l, Taf9, Ccar1, Spa17, Cfap44, Atxn2l, Cdh23, Cenpf, Chd4, H1f9, Cdc27, Fsip2, Tardbp, Strap, Gdi2, Cetn1, Tmem97, Hnrnpk, Dnajb7, Cyb5r4, Gm42785, Slc16a7, Sptbn1, Hsp90b1, Lrch4,
Cfap251, Ywhae, Cep290, Tbpl1, Ift74, Pkd1l3, Cypt4, Gnaz, Syce1, Rad21, Garin3, Hspa4, Ribc2, Gsk3b, Cyp17a1, Ckap5, Leng8, Garin5b, Mroh5, Usp8, Spesp1, Psmc3ip, Calr, Creb3l4, Chn2,
Acrv1, Gpbp1, Lyar, Ube2u, Ropn1l, Lgals8, Papolb, Lrrcc1, Gm4787, St13, Rbm39, Ccdc63, Phyhipl, Dhx9, Usp9x, Tmf1, Fndc3a, Fgd4, Ggnbp2, Spag1, Katnal2, Prrc2a, Smap1, Kpna2, Prkar1a,
Wnk1, Fhip1b, Tex29, Cnbd2, 1700001J11Rik, Galnt3, Dsg1a, Ttc39a, Hspa4l, Hadha, Nasp, Adam2, Smc5, 4930544G11Rik, Gm17131, Gm5641, Ccdc183, Spag4, Tax1bp1, Akr1b1, Ik, Sec14l1, Smc1b, Gm42927, Ncbp1,
Fem1c, Zfp488, Gm37515, Eef1d, Dbn1, Clip1, Cul3, Rpl7, Trim37, Pgam2, Gm13722, Gkap1, Tnfrsf21, Adgrl1, Rnf151, Zc3h15, Gm29216, Ufd1, Prkcq, Tmem267, Pknox2, Srsf5, Ldhc, Ddx17, Gmps,
Usp15, Sfmbt2, Strbp, Nfat5, Hspa9, Eif4g1, Ccnk, Srrt, Rps24, Scamp2, Adam32, Txnrd3, Atp5f1b, Sgf29, Cep112, Tns1, Huwe1, Ppp3ca, Odad3, Capstert, Itgb1bp1, Reep2, Adad1, Map4, Cmtm2a,
Usp47, Ranbp2, Abcf2, mt-Nd4, mt-Nd5, Mical2, Dag1, Catspere1, Sucla2, Usp1, Rnf17, Mael, Smc6, Akap9, Ccdc88a, Morf4l1, Cpeb2, mt-Co1, Eprs1, Ankrd48, Zpbp2, Tex101, Pdia3, Rtl6, Hnrnpa2b1,
Dnajb6, Crem, Mycbp2, Son, Abcb9, Ppp1ccb, Zfp39, Nmt1, Tubb4b, Slc22a14, Sycp2, Rrbp1, Plcz1, Cab39l, Gm973, 4921528I07Rik, Ctsl, Smc4, Lrtm3, Capza1, 4921539E11Rik, Mtch2, Ppia, Kpna2rt, Nopchap1,
Macf1, Fam78a, Abcf1, Pnpla2, Daam2, Cenpe, Rbm25, Spata31d1d, Supt5, Tmco5a, Sqor, Tor1aip1, Nup62, Arglu1, Tctn1, Rpl13, Ngly1, Psap, Larp7, Golga2, Arih2, Sparc, Tcp1, M1ap, Fam186a,
Cep63, Eif3a, mt-Cytb, Adam3, Vdac3, Ivns1abp, Dkkl1, Sec63, Rpgrip1l, Cetn4, Rb1cc1, Ppp2r2d, Ppp3cc, Hspa8, Cds1, Ak6, Golga4, Fdft1, Erp29, Col22a1, Hnrnpu, Cdca2, Adissp, 1700010I14Rik, Psme4,
Cpe, Matr3, Otud4, Nol4l, Ccdc178, Wdr26, Srrm2, Col5a1, Spag9, Hnrnpa3, Ddx4, Brms1, Sertad4b, Usp34, Dnah3, Usp7, Tmem72, Dld, Oser1, Potefam3a, Tmbim7, Vdac2, Gstm5, Gramd1b, Yme1l1,
Ttc14, Ubap2l, Pcm1, Ccdc192, Mtrex, Tekt3, Lyzl6, Hmgb4, Catsper4, Dynlt1b, Pabpc1, Metap2, Nktr, Srp54b, Trim24, Trank1, Lpcat2b, Lancl1, Dynlt2a2, Mnmip1, Bbof1, Samd4, Xrra1, Nectin3, Spaca1,
Cux1, Art3, Rpl35, Stip1, Ep400, H3f3b, Ddx1, Tpr, Rpl29, Tsga10, Mrfap1, Uck2, Pex5l, Allc, Cct7, Mki67, Hapstr1, Smc3, Trp53inp2, Csde1, Fam221b, Slc68a2, Slc25a3, Tasor2, Camk4,
Bcap29, Rsrp1, Ralgapa1, Flacc1, Btf3, Dema1, Nudt4, Gm128, Arrdc5, Catspere2, Hspa2, Enah, Usp16, Cyp51, Ddx5, Penk, Sccpdh, Phf7, Trip12, Clgn, Srp54a, mt-Nd4l, Lars2, Baiap2, mt-Atp6,
Sox6, Dnai1, Npm1, Catsperg1, Cct3, Cfap58, Ergic2, Hsp90aa1, mt-Co2, Lrrfip2, Gm42669, Pde1a, mt-Nd1, Ccp110, Zfp654, Chl1, Pdcd5, Ran, Ywhaz, Rps7, Psmc2, Fbxo24, Catsperz, Epb41l2, Pomgnt1,
Chka, Hook1, Tekt2, Rbm5, Rai14, Elapor1, Tacc1, Vars1, Dpp8, Saxo1, Creld2, Snrnp70, Dctn2, mt-Nd2, Ccdc13, Mff, Ccdc30, Unc13b, Ccdc7a, Rps18, Ift81, Bsg, Cfl1, Vps26a,
Supt6, Sycp3, Agbl4, Clu, Csnk2b, Rbbp6, Gbf1, Eif5b, Hdgfl1, Fabp9, Fam135a, Nucleolin, Ccdc92, Cimap1a, Luc7l2, Sec23ip, Nemp1, Tsga8, GM21967, Pabpn1, Wapl, Cdkl4, Ssmem1, Hnrnph1, Gm45038,
Fam3d, Ccdc38, Ybx3, Ppm1g, Maged1, Acrbp, Cabyr, Tm9sf3, Sbsn, Ccdc62, Zswim8, 1700003E16Rik, Col4a1, Xpo1, Fam229b, Supt20, Mtdh, Dnaja2, Antxrl, Hsbp1, Psmc3, Ddhd1, Ybx1, Cst9, H3f3a,
Galntl5, AC149090, Eif3l, Caprin1, Tdrd9, Lrrc18, Hspa5, Lrrc56, Cct8, Gm17132, Cfap119, Canx, Tsc22d4, Fus, Bltp1, Mns1, Eif4g2, Sycp1, Gm14569, Rps2, Aldh1a1, Calm1, Chchd3

Down-regulated or lower (499):
Cimip2c, 1700001K19Rik, 1700001O22Rik, 1700012A03Rik, 1700012B09Rik, Cfap107, Liat1, Ms4a20, 1700018F24Rik, Akap19, Tex44, Cimip1, Cfap95, 1700029H14Rik, 1700034J05Rik, 1700109H08Rik, Cplane1, 2610318N02Rik, 2810408A11Rik, Spata6l, Spmip4, Clec2m, Potefam1, 4930444P10Rik, Dnaaf8,
4930453N24Rik, 4930503B20Rik, 4930562C15Rik, Fam243, Fem1al, Spem2, 4933411K16Rik, 4933414I15Rik, Abhd4, Abhd8, Abl1, Acsl1, Actb, Actg1, Actg2, Actl11, Actl9, Actrt2, Adam5, Adgb, Agbl5, Agpat3, Agt, Aif1, Ak1,
Ak8, Ak9, Akap1, Akap12, Akap4, Aldh3b1, Aldoart2, Alms1, Amz2, Ankef1, Ankmy1, Ankrd42, Ankrd54, Ankrd7, Ap2a1, Apobec4, Armc2, Atg9a, Atp1a4, Atp1b3, Atp6v1a, Atp8b3, Atp9a, Atxn7l1, Atxn7l3b,
Azin2, Bag6, Baz2a, Bbs7, BC022687, BC051628, BC100451, Bcl2l14, Best1, Bltp3a, Btbd16, Cracd, Cabs1, Cacna1h, Camsap1, Catsperg2, Cby2, Ccdc110, Ccdc146, Ccdc150, Ccdc175, Ccdc180, Ccdc181, Ccdc187, Ccdc24,
Ccdc33, Ccdc39, Ccdc40, Ccdc42, Ccdc60, Ccdc74a, Ccdc81, Ccdc91, Cdc14a, Cdh2, Cdk20, Cdkl2, Cdkl3, Cep104, Cep120, Cep128, Cep131, Cep164, Cep350, Cfap126, Cfap157, Cfap161, Cfap184, Cfap206, Cfap263,
Cfap43, Cfap45, Cfap46, Cfap52, Cfap53, Cfap54, Cfap57, Cfap70, Cfap91, Chchd6, Cimap1c, Cimap3, Cimip2a, Clip4, Clmn, Cnot1, Comp, Crat, Csnk1g2, Csnk2a2ip, Cypt12, Dbil5, Ddi1, Ddx20, Deup1,
Dhx30, Dhx40, Dis3l, Dlec1, Dnaaf1, Dnah1, Dnah10, Dnah14, Dnah17, Dnah2, Dnah6, Dnah7c, Dnah8, Dnai4, Dnai2, Dnajb13, Dnajb3, Dnajb8, Dnal4, Dnali1, Dnhd1, Dpy19l2, Dpysl5, Drc1, Drc2,
Drc3, Drc4, Drc7, Dst, Dtx3, DUSP13, Dync1h1, Dync2h1, Dyrk1b, Dzip1, Eef1g, Efcab10, Efhc1, Eif2b4, Eif4g3, Eif5, Elof1, Enkur, Entr1, Erich2, Erich6, Espl1, Fam131a, Fam161a, Fam217a,
Fam81b, Fank1, Fbxw10, Fhad1, Flywch1, Fscn3, Gapdhs, Garin1a, Ggn, Git1, Gk2, Glb1l, Glipr1l1, Glt8d1, Glul, Atp6-ps, Zfp992, Gm136, Hectd4, Gm28661, Wdr97, Gm4871, Acte1, Gm5617, Gnpat,
Gpat4, Gpd2, Gps1, Gpx4, Gsg1, Gtf2a1l, Gtf2i, Gykl1, Habp4, Herpud1, Herpud2, Hk1, Hmox2, Hnrnpf, Hook2, Hoxa4, Hspa1l, Hydin, Ift122, Ift140, Ift172, Ip6k1, Ipo13, Ipo4, Ipo5,
Iqub, Irgc, Isca1, Jhy, Kat7, Katnal1, Katnb1, Kcnj9, Kctd19, Kdm3a, Kif27, Kif3b, Kif9, Kiz, Klf4, Klhdc3, Kmt2d, Kpna6, Larp1, Lca5l, Ldhal6b, Lelp1, Limd2, Lipe, Lkaaear1,
Lmntd2, Lpin1, Lrp2bp, Lrrc23, Lrrc27, Lrrc34, Lrrc43, Lrrc46, Lrrc51, Lrrc8b, Lrrc9, Lrriq4, Man2a2, Mapkbp1, Mdh1b, Mea1, Meig1, Mex3d, Mical3, Mindy4, Mipep, Mlf1, Morc2b, Mroh2a, Mroh2b,
Ms4a13, Ms4a14, Mtfr1, Mtx1, Pwwp3a, Mycbpap, Nek4, Nipbl, Nphp1, Ca2, Nt5c1b, Nup153, Oaz3, Odad2, Odad4, Odc1, Odf1, Odf2, Osbp2, Otub2, Otud3, Oxct2a, Oxct2b, Pabpc6, Paqr5,
Pask, Pcsk4, Pdzd8, Pdzk1ip1, Pgk2, Pgp, Phc1, Phkg2, Phlpp1, Phospho1, Phtf1, Pias1, Gpi1, Pik3cd, Pitpnm2, Plaat5, Plcd4, Plec, Plxdc1, Plxnb2, Pom121l2, Pp2d1, Ppp1r42, Ppp6r2, Prkar2a,
Prkcd, Prm1, Prm2, Proca1, Prr22, Prss39, Psmf1, Ptchd3, Pwwp2b, Qrich2, R3hcc1, Rab11fip5, Rab3il1, Rcc1, Reep6, Rfc2, Rfx2, Rgs22, Rimbp3, Rnaseh2a, Rnf10, Rnf138, Rnf139, Rnf32, Rnf38,
Rogdi, RP23-313J14, RP23-422L16, Rpgrip1, Rps2-ps10, Rsph1, Rsph10b, Rsph3a, Rsph3b, Rsph9, Rtn1, Samd4b, Saxo4, Sel1l2, Sema4a, Setx, Sh3glb1, Sirt2, Slain2, Slc25a39, Slc2a3, Slfnl1, Smarca4, Smcp, Socs7,
Sox30, Spag17, Spag8, Spata18, Spata20, Spata21, Spata24, Spata3, Spata4, Spata6, Spcs1, Spef2, Spem1, Spen, Sphkap, Spmap2l, Spock2, Sppl2c, Spz1, Srcin1, Ssh2, St6galnac2, Stag3, Stard10, Stim1,
Stk33, Tbata, Tbc1d20, Tcp10c, Tcp11, Tdrd7, Tekt1, Tekt4, Tektl1, Tent5c, Tesk1, Tex21, Tkfc, Tle3, Tln2, Tmc5, Tmem53, Tmod2, Tnp1, Tnp2, Toporsl, Trim28, Trim36, Tsks, Tsnaxip1,
Tspan6, Tssk2, Tssk6, Ttbk1, Ttc16, Ttc21a, Ttc29, Ift70a2, Ttc39d, Ttc6, Ttll10, Ttll13, Ttll3, Ttll4, Ttll5, Ttll6, Tuba3a, Tuba3b, Ubc, Ube2j1, Ubqln3, Ubqlnl, Ubxn11, Ubxn6, Ulk4,
Urb1, Usp12, Usp2, Usp50, Wdr1, Wdr35, Wdr62, Wdtc1, Xpo6, Ybx2, Ypel1, Zan, Zbbx, Zfp474, Zfp541, Zfp574, Zfp646, Zmiz2, Zmynd10, Zfp318, Zkscan17, Znhit2, Znrf4, Zswim2
